Up-regulated Genes In Cerebellum Of 10 Mon HD Q175 Mice Vs Q20 GSE73468
Homo sapiens, Enrichr library HDSigDB Human 2021

Study: GSE73468
Set type: gene signatures collected for Huntington's disease research
Resource: https://www.hdinhd.org/

Genes (1881):
PKD2, TRIM33, SRSF3, AKAP17BP, CROT, YTHDC2, TMC3, CEP43, GLYR1, RBBP9, PAG1, PTBP2, RHOF, FXYD6, BSDC1, DIDO1, PDK1, GRIK5, WDSUB1, CHD3, ZNF711, RTL9, TRNAU1AP, NAA30, RPL30,
PHF2, NRG3, IRGM, GMCL2, FAM184B, CHMP2B, SNX11, ABCF2, ATRX, PCDH8, NARF, CRTC3, RBBP8, BAG2, CMPK2, BLMH, PIGU, TP53RK, KLHL42, CLEC7A, KLHL24, ZNF251, PPP1CA, ATP5F1A, RTF1,
C1QC, SEC31B, STAM, N4BP2L1, CASD1, SFMBT1, CHMP1B2P, GNAI3, CASTOR2, WTIP, FLCN, RAB8A, TBC1D20, SIGLEC14, CLCN3, ZNF665, CDKL2, DDX46, LRP11, ZNF667, RPL6, TSLIG3B, FBL, TMEM161B, SULT4A1,
CCDC82, UBA2, LNX2, RPSA2, FLOT1, UBE2E3, TMEM132E, SDAD1, GTF2H2C_2, ITGAV, FDXACB1, SEC23B, ANO3, PRELID3B, RCOR3, RAB3GAP1, GUSB, RALGPS1, TRPC6, BRAF, RELCH, VAPA, RPLP0P6, OSBPL11, SLC25A36,
ATCAY, RMND5B, TAF2, STRIP1, FAM120C, PPIL3, RPL37AP8, SAP30, SMIM30, PABPN1, MILR1, BACH1, ZBTB6, SETD3, ALMS1, KDM3A, PABPC1, GALNT11, WSB1, CAPN12, SS18, TBC1D12, ZBTB34, YIPF2, METAP2,
OSBPL3, VPS4A, SMIM10, RABGAP1, CD2AP, ZSCAN18, SMYD2, MARCHF5, MYT1L, HDAC1, NXPE4, NTF3, RELN, PPP4R2, ZNF426, COPB1, RRAGA, NT5C3A, ROCK1, SYN1, SERPINB2, CXCL16, MAP3K7, BTF3, HNRNPH2,
SOBP, SNHG15, GPRIN3, GTF2A1, LYPLA1, GNG2, MSRB2, CALY, HIKESHI, ZNF606, STX6, RBMX, TIAM2, TATDN2, ST14, ZNF22, ELOVL2, RAP1B, CADPS2, RRP15, CYTH1, CSTF2, TPI1, ASL, PGAP4,
EPS8, EFCAB5, KCNB2, PPP1CB, DNAJB6, COX6B1, ZC2HC1A, MSH3, POU6F1, KIDINS220, ELP2, ESCO1, BRINP2, IFNGR1, MED24, TMSB15A, CNTN6, CD33, VAMP2, FANCC, SLC11A2, CD47, RIC1, KLHL8, FNDC3A,
NKAP, TUBB2A, GOLPH3, SMAD4, NFIA, SLC60A1, MCL1, CERS5, SLC30A4, IDNK, CIDEA, HMGB1, SAMD14, NLGN1, ZNF608, MAGOHB, POLR2D, PCNA, FCGR2A, PSEN1, ZNF462, NONO, PCDHB12, EIF3E, DAXX,
B4GALT6, PTPN3, CNTNAP2, CCL3, FYRD1, SLITRK3, PLXNA2, NACA, QTRT2, CTDP1, AVL9, SPRED3, PRR22, ARHGAP25, PLAG1, ELOC, UBA52, LEMD3, CNOT6, USP34, HID1, ZCCHC2, AKR1A1, SPRN, TTC7B,
ZC3H13, PPP2CB, ZMYM5, ING3, JAKMIP3, CDC5L, MAP2, PGRMC1, SBF2, TTC28, MTF2, RPL4, GPRASP1, ZNF316, BEX1, TMEM183A, MATR3, PDSS2, LASP1, GLMN, BCL10, NUP54, IL1RAPL1, TAGAP, RBX1,
MYADM, IK, NCOA6, FRG1, ACTR10, NCAN, UBE2S, RGS9, SSBP3, NALCN, CSPG5, ZCCHC12, SUMO2, CHL1, RAB11A, IDS, GPNMB, TCEAL8, VWA5B2, GMEB1, PPOX, ATAD1, ABI3, SCRN1, GRIK2,
TWF1, ATP5MC3, ACER3, PAX6, CEP120, KBTBD11, SYT5, CDC27, FLYWCH2, NFXL1, RNF169, SUB1, CACNA1E, TAPT1, ARID1B, SLITRK1, RPL5, GLIS2, TMEM126A, APEX2, CSTF2T, NUDT10, SMIM10L2B, TNC, MBTD1,
SET, LARP7, MORF4L2, MTA1, RPS17, ARF1, PMS1, NAA16, PELI1, EML4, BEX3, ZNF704, ABCB7, UGCG, PHACTR1, LSAMP, ZCCHC8, ANKRD44, BRPF3, APBB1IP, TCEAL5, EPHB1, TOPORS, PPP3CB, EI24,
KCNK2, GNG10, FEM1B, ADA, SLC11A1, MPEG1, TAF9, SNRPC, TNFAIP3, ZC3H7B, MAPK1, SPAG6, FAM149A, ABCB10, EID1, SMARCAD1, SNX2, TADA2B, PLK3, HMGXB3, RANBP17, FXYD6P3, NOL10, TBC1D22B, USP12,
RAB23, TMX3, PRKACB, TRIP12, SEZ6, PPP1R14C, MMADHC, MARCKS, NDUFS1, RAC1, PPFIA3, GMCL1, NR2F1, PROM1, WDR43, SPATS2, ACTR2, SYP, HNRNPA0, FOSB, CELF5, ANP32CP, STRADB, COX16, TUBA1B,
SAP18, INTS13, ZFP92, ACVR1C, PCNX1, ATP6V1B2, PRPS1, ZNF562, EXOC7, CTNND2, WASHC5, SMC3, SLC4A7, CHRNA7, GAS1, DEK, MAP3K2, IGFBP4, SAT1, CCDC112, SOCS4, ASCC2, SYT16, ZFR, TSN,
RPS14, RAP1BL, CTSS, SAMTOR, TMEM263, FNBP4, CEP170, PRR35, SMARCA1, RAB27A, RGS17, UBR3, IDH3A, PLEKHA1, ASXL3, KDM1A, ASXL1, PRDM8, ZSCAN21, ZFX, FBXL5, CD70, TFCP2, BRD9, ZNF521,
RPSA, MTMR1, NUDT11, SQSTM1, ATAD2B, SLC25A38, RNF10, DCP1A, DNAJB12, MRLN, E2F3, NSMAF, MAP3K1, PCSK7, ARMCX1, SERINC5, ANKRD10, ATXN7, BBIP1, HERC3, NAP1L5, ADAM17, KMT5B, SYNCRIP, UBQLN2,
TSPAN7, BCL2L13, MAPRE1, EIF1AX, GET1, CHIC2, SLC39A6, BICD1, INTS6L, TBCA, SFRP4, MFF, ERBB4, MPPED2, PLK2, ZBED4, ARHGEF40, ZNF780A, EIF3H, MGA, PURB, NCKAP5L, LRRC4C, SCN11A, ZNF347,
MEG8, CBX4, NIPA2, FOXJ3, UNCX, DCAF5, EIF3M, SLC30A9, SPON1, ATP6AP1, ABLIM3, CDH15, RTL8B, PLCL2, SEMA5A, VPS54, ELP5, MAB21L1, SERF1A, BEX2, ZNF566, RUFY1, RNF141, DNAJB5, KLHL12,
GPATCH8, ZC4H2, GRN, NOP56, XKR4, RSRC1, U2SURP, TMX4, CSMD3, PRPF18, NOL4, PHF3, CASTOR3P, BRINP3, TMCC1, NDUFAB1, INTS14, WDFY1, RIOK3, CACNA1D, NIPAL3, RABGGTB, SERTAD2, KBTBD7, SENP6,
APMAP, CDKL3, HSPA2, TMEM86B, GPD1L, MAGEH1, PCDHB4, RTL1, CCDC136, SYN2, PARP12, SERPINA3, LHFPL2, KPNA3, EGR1, MB21D2, B3GALNT1, CPS1, PLPPR3, ZNF846, CD200, STK3, SNX24, XKR6, SMIM10L1,
SCAI, SPRYD7, LGR5, PRKY, TUNAR, KATNBL1, SLC41A2, XPNPEP1, POLR2B, PLEKHA5, POLR2A, CNTLN, MS4A6E, STXBP5, ERC1, GRK6, ZNF583, TPP2, FRS2, PPP4R3A, GUF1, PCDHB3, CIRSR, COQ7, RPS6KA6,
LPCAT1, TCF4, CENPC, RASGEF1A, NRXN1, TCEAL9, ONECUT2, GTF2IRD2B, DIP2C, CC2D1A, MAPRE3, TMEM170B, CDC45, DTX4, RPS7, DCLK2, UBE2O, MPP2, TPBG, WDR45, ZNF575, MAPKAPK5, ORC2, TMEM131L, DCAF7,
TUBB2B, COPG2, CDK5R1, LRRN3, VPS26A, PSMD6, RIOK1, BBX, BMI1, CD84, CNOT7, GPHN, FAHD2A, CTU2, CLIC1, ARHGAP33, FAM13A, CTCF, GPR137C, PCDHB13, BLOC1S4, RAB22A, GALNT4, MTURN, MAGI1,
HYLS1, OTUD1, HECW1, PLOD2, PAK1, ARL6IP5, PLAU, STAU1, RPL7A, ARMCX4, ENSA, CHD2, SF3A3, PNMA3, TUT7, TXN, ULK2, CGGBP1, CLTA, ARMCX3, ACOT9, VMA22, BNIP3L, RPL13, PSME1,
FANCL, IL1R1, ABCD2, DEPP1, MFN1, DENND4A, RNPS1, ROBO1, GPRASP2, NAA40, PCLO, PPP1R12A, TCEAL1, HDAC6, RPL32, FUBP3, RPS23, ZIC3, ARID4A, MYL6, PARD6G, SNRNP70, ZNF266, PPP1R15B, CNEP1R1,
LYN, MARCHF9, RAB9B, EIF2AK4, PLEK, MARCHF6, RAB12, RUNX1T1, ARPP21, ASTN1, SMOC1, GPKOW, IDH3G, HNRNPR, HACE1, YY2, NCOA1, RNF128, EXOC2, RBSN, PCDHB5, COMMD3-BMI1, EVL, FBXO9, PAK1IP1,
CAPN1, ADGRB2, MEIS1, SGO1, MIR670HG, RNF144B, MAP2K1, SFR1, ASIC2, SNHG11, KAT2A, PTBP3, RYR3, GDAP1, ABHD5, SNCA, TIPRL, RACK1, ANKDD1A, SRRD, TRIM46, SHPRH, FCGR2B, WTAP, UBA5,
SLITRK5, CERS4, LIG3, CNOT2, UBB, OGFR, CSNK1G3, SLK, SRSF11, NDUFA1, COL12A1, WDR37, C1D, GCC2, XRN2, SMARCA5, PA2G4, LONRF2, PLAA, SMAD1, EIF2S2, CUL4A, NR4A2, AMPH, CCDC71L,
BPNT1, CHTOP, ANGPT1, MAP3K4, FBXO10, PELI2, KCTD20, MAEA, WDR44, POLR3A, PCDHB6, LRRC3, EEF1A1, METAP1D, SIGLEC6, RBM18, RNMT, PRMT1, ALG2, CCNJL, TLR2, TRAPPC11, TAF9B, VDAC2, EHBP1,
IGSF10, USP48, TRA2B, TAP2, RNPEP, KLHL29, PPFIA2, DIABLO, PTPRG, SEMA6A, YEATS4, FLRT3, SMPD2, HINT1, DMWD, MAML3, SPCS3, MED28, TCERG1, TUBA1A, SGIP1, CDC14B, KDM4C, KIAA0586, SIGLEC5,
PCGF1, CCL3L1, PPL, ARFGAP3, CEP350, PCDHB9, AGO1, CEBPG, ATP5F1B, ACTRT3, DNAJC12, NCF2, JAKMIP2, BRDT, CD52, TCAF1, ATP6V1E1, ITGB2, SH3BP5, CAPZA2, ST8SIA3, PRP4K, GNB5, RESF1, FYN,
EXTL2, SETBP1, MIR9-2HG, UBXN7, VEGFA, PDIK1L, UBC, AP4S1, PATL1, S100A4, SNHG6, RIPK2, TBC1D16, MRFAP1, ZRSR2P1, PNPT1, SLC30A7, BICRAL, KLHL9, PHF20L1, GTF2IRD2, NPAT, TENM2, CSNK1D, BAG4,
ZNF585B, ATF2, SGCB, EDC3, PHAX, LRCH2, THOC2, LCA5, CWC25, TTC9B, DOCK3, SAR1A, UBL4A, LIN54, BTG2, ATP5PO, RASA1, LRRN1, APAF1, SATB2, CHD9, CILK1, CAPRIN2, PSMB3, PXN,
GALNT13, ARHGEF15, GDI1, CDC16, PASK, TGM5, AKAP12, ATXN7L3B, ITGAX, NRIP2, TREM2, PDHB, FBXO25, SORBS2, LAPTM5, GNL2, FAM171B, LRRTM2, RNF217, SMIM18, SLC6A15, KIAA0408, TTC39C, RADIL, CAPN5,
GPR45, CLOCK, HJURP, B3GAT2, FMC1-LUC7L2, TANK, DLG3, PDE1C, PSME2, TIMP1, IQGAP3, ZNF654, TMEM68, VPS36, CNTN1, VPS37D, PCDH10, SMARCB1, ZNF804A, FAHD2B, TBC1D31, ZNF367, PKIB, PPIA, ATOH8,
ABI2, CSMD2, MORN4, SMU1, TMOD1, VMA21, PCDHB7, TGFB3, FKBP1C, EEF1B2, RPL35A, HMGN1, REM2, THUMPD1, DSEL, RTN1, KLHL15, TOP1, PPP4R1, FBXO11, XRN1, PCDHB11, RNF2, ZNF764, MACROD2,
ZNF333, NEDD4L, LRRC58, PRKX, TOP2B, SHOC2, H2AZ1, EPHA7, TMEM169, VDAC3, METTL14, CTTNBP2NL, TSC22D2, OSBPL9, CDC42, ZNF136, TRIP4, RAB15, CETN3, ATP6V0A1, ATF4, ATP6V1A, ZNF644, ZNF263, RPL23A,
EGLN1, ARL13B, CTNNA2, DYNC1I2, MYO9A, TM9SF2, CACNA1B, SLC44A5, ZMYM4, THRAP3, DHX36, CTBP1, CASK, PMM2, MGAT2, PIK3CD, HOOK2, NFYC, DUSP3, NIFK, RAB35, NR3C1, PCDHB14, JADE3, DGKD,
RPL22L1, CA10, CLCN5, SP3, CPEB2, IKZF5, ABCA1, DNAL1, ERC2, RNF38, NMD3, ZNF25, SNX22, ZFPM2, DIS3, ZC3HAV1, NOVA1, HP1BP3, LPL, AACS, TTC13, E2F2, DCAF12L2, SLBP, LNX1,
RNF103, IST1, CHCHD7, CC2D2A, HNRNPK, GPI, EXD2, EBF4, EPHA3, ARFGAP1, MTERF3, CNRIP1, SQOR, DOP1A, RPLP0, SH2D3C, NOL9, MYO19, RAPGEF2, RAPGEF1, PRDM11, BRINP1, KCTD8, CCND1, KDM5A,
DPP10, RNR2, LACTB, NRARP, IFNAR1, TAF11, CCL23, F8A1, DCUN1D3, TSPYL6, CTSL, NDUFC2, CCDC177, SATB1, ZW10, L1CAM, PSMC2, SLC25A46, ARPC1B, BCL2A1, SSB, DHRS1, RPS8, RPL17, DHX15,
DUSP8, SFXN1, SMURF1, DIXDC1, PCDHB8, BAZ2B, HDX, ZNF184, IER5, LINC01089, NBDY, PCDHB16, XIAP, CASP8AP2, ATP8B2, ICA1, MKRN4P, CYTH4, SRSF6, OBI1, QSOX1, RSL24D1, EIF4A2, HYI, SUMO3,
FABP7, TMEM50A, CD68, ANP32A, OXSR1, PLXNA1, RPL24, APPBP2, PRRG3, UBE2G1, NFRKB, UTRN, CHUK, PDE3B, STAT5B, LUC7L3, PRPSAP2, NFIX, MKNK1, ERGIC3, HMGN3, WDR5, FBXO34, TTLL1, EPC1,
ADGRB3, SLC16A14, CADM2, YWHAE, ZRSR2, RTL8C, TIPE1, ALDOB, TMEM132C, TPM1, SETX, PRPF40A, RPL15, PACS1, CHMP1B, RALYL, TIMM44, USP42, ANAPC5, FAM163B, JUN, HEXB, RPL37A, STYK1, FUNDC2,
CIAO1, STX7, TSGA10, RUNDC3B, EWSR1, ST6GALNAC4, NOPCHAP1, TIAL1, ZNF561, LMNB1, CENPF, TRIM32, PRMT9, IWS1, LANCL2, CBX3, H3-3A, AGPS, SOX4, ANKRD50, WDR1, SLC8A3, ACADM, ZDHHC17, KHDRBS1,
NXF1, ATE1, RNF168, MORC3, MAGEE1, ANKS6, FOCAD, SLC24A3, CCT6A, MINDY3, RGS19, FMC1, ANKH, RNASEH2B, SNRPE, RBM27, RFX7, CWC15, GTF2H2C, DDX50, ARMCX5-GPRASP2, KRR1, FAM53C, CDKN1B, ARPC1A,
RSF1, OAZ1, DLGAP1, RPL9, TRHDE, PTPA, DR1, PLCXD1, STRBP, PRKCI, PPP6C, TAF5, CSMD1, MED23, USP11, TMEM67, WDR45B, MDM2, ZNF451, YTHDF3, ZNF880, ZNF429, ZFP90, ZNF827, CYBB,
COG7, GNB1, MCU, GGA2, YBX1, TCEAL3, RPF1, RPL23, RIMS3, RAB5B, NCOR1, PRRC1, GPR155, NXN, TENT4B, FAM174A, RAD17, TCP1, DCAF10, MTREX, CBR1, CD22, CORO2A, ZSWIM4, PRKCE,
HMG20A, CASP3, HNRNPDL, JAZF1, WDR59, MAGED2, RPS3A, LUZP2, TBR1, ZNF24, CACNA1C, FMR1, PRR3, SCYL2, ZKSCAN1, STX12, PWP1, ME3, GINS2, USP22, PPM1G, MCTP1, BCL9, VPS50, KCNJ3,
HARS2, ADD1, CCL15, NOP58, RTL8A, FAM78B, ADO, SSR2, AMFR, LGI1, MTA2, ZFAND2A, FIS1, ZCCHC14, FGF13, ZNF160, BARHL2, ADCYAP1R1, GPM6A, SCG5, TMSB10, BLCAP, GPR21, FAM3C, NRIP1,
FBXO3, AGO4, RND3, SLITRK4, SH2B2, MS4A6A, DMXL1, NCKAP1L, ZNF277, FSD1L, SSX2IP, TRPV2, RC3H2, MBLAC2, HECTD2, GALNS, ANO5, CCNL1, WDR6, GRIA2, ATP2B1, TMTC2, LIMS1, NUMBL, CORO7,
LYSMD3, NYAP2, ANP32D, ATXN10, MEF2C, PNN, JPH1, PCDHB10, SPAST, SEC61A2, LRP1B, DDX52, MTIF3, CXADR, CGN, BEND6, RPS2, ZNF780B, STRN4, SNX12, PRDM5, FSTL5, HSPA13, SRP19, RDX,
TAPBPL, DENND1A, SYT1, HNRNPD, ZHX1, HOOK1, PIK3R1, GABRG2, KLHDC2, SLC25A27, MEG3, MBD5, SDK1, PPP1R8, RYR2, SNX4, FAR1, DHX32, CELF2, TMX1, NAPG, ZIC5, ABCF2-H2BK1, RALBP1, RPS6KA3,
SCN2A, NCOA2, R3HCC1L, RPL29, PCGF3, SENP7, CEMIP, RC3H1, VAT1L, SMIM10L2A, CST7, NBEA, IPCEF1, ZFP62, RNF11, GNA11, MNDA, EIF1AY, EPC2, RLF, PRR16, TTPAL, SMS, SNX17, VEZT,
GTF3C6, CREB3, NDUFC2-KCTD14, USP25, TSNAX, ZDHHC16, RPL34, CRYL1, SLC4A3, CD300C, SERF1B, COMP, F8A3, PEX7, FTL, PPP6R3, PUM2, PARVA, CSF2RA, MEX3B, ATAT1, TRO, BTBD8, ITM2C, RAPGEF4,
GPR158, NAV3, LY86, PJA1, MOCS2, CLCF1, FAM117B, TM2D1, HSF2, SAP30BP, GPR22, CIBAR1, PDE3A, FBXO42, ZFAND6, ARID4B, RPS25, NFIB, HTATSF1, ZNF8, RBM3, SERP2, SMC5, ZFP28, CELF4,
CMTR2, NFYA, RYBP, ANAPC1, PYHIN1, RAB3IP, LHFPL6, EID2, TLCD5, ALCAM, ESF1, DCAF6, SERBP1, CCL18, TSPYL1, IFRD1, ARGLU1, LRFN3, PCNX4, IQGAP2, PIAS1, RBM28, PLPPR4, SLC9A9, CTPS2,
PSME3, PPP1R21, CCL3L3, B3GAT1, KDM1B, DNAJC6, SLC35F3, LGALS8, PAK5, TET1, MAGED1, RPRM, FANCG, BDH1, MRTFB, ANKRD13A, KLHDC10, HECA, TIGD2, MIR17HG, NT5DC2, SUMO1, EEF1A1P5, CD86, ARL2BP,
WRNIP1, RAB18, TMEM87B, FAM135A, TYROBP, MARK3, PPP4R3B, GRB10, SRPK2, NCALD, CDC42BPB, NEK6, CHM, VEGFC, NF1, MVD, PIP5K1A, RPS4X, F8A2, NAP1L3, MBTPS2, EEA1, CACNA2D1, SMC4, FKBP1A,
NHSL3, PHF10, ILK, ZCCHC18, RBM26, SSR4, TRIM13, DLAT, ZBTB10, ZBTB33, LRRC4, GALNT1, MUC15, SEMA3A, IREB2, SYT13, DAPK1, SYNGR3, ZMYM2, MRFAP1L1, APOLD1, UBE2B, RAG1, ZGRF1, MATK,
DOCK2, ERI2, PTPRC, SPOPL, CYTH2, LYZ, CAMLG, HEXIM1, HNRNPL, CORO1A, KDM5B, CDK5R2, BCORL1, AP3S1, RPS11, SEC23IP, MARCKSL1, VPS37A, MYCBP2, CDC42BPG, ATXN7L3, POGZ, PLIN2, RASA4B, FRY,
ANKRD40, TPCN2, FCGR2C, PPP2R2A, LGR4, RPS24, KAZN, ZDHHC13, ZNF585A, TPRG1L, EPB41L4B, CEP97, SH3YL1, ENY2, CD53, SV2B, MAN2A1, DZIP1, RPS20, CHRFAM7A, ALG6, BRD3, PHF6, HS3ST5, RSBN1L,
UNC13C, CCT4, GPR85, NPM1, MXI1, SEPHS1, PRPSAP1, CH25H, FAM3A, TRIM66, PDSS1, KLF13, PSMA5, CSNK2B, PRMT2, CALD1, ARSB, PPP2R2D, ZBTB8B, EXO5, OLA1, LGALS3, NUP133, REV3L, NAMPT,
ICA1L, STAT3, CAMK2N2, NAP1L2, KIN, GTF2H2, CORO1C, SMC6, KPTN, SLAMF8, HERPUD2, IL4I1, COPS8, DDX17, ZNF354C, ZNF697, MARCHF7, HMGCLL1, TAFA5, STRADA, ZNF189, CTBP2, ACVR2A, PHC1, NFYB,
MYT1, ZC3H7A, GAPDH, CCT8, RPL39, TSG101, CBX2, CDH20, TPX2, STAG2, ADAMTS6, RNF220, TCF25, SPPL3, GNG3, CARS2, FUOM, CBFA2T3, ETV4, TRERF1, TNIK, SPATA7, PCGF6, SSTR3, FCRL2,
CAMK2D, SRD5A3, ITGAM, DGKE, PARP4, SIRT6, ARMCX2, PGAP1, RPS18, CDKN2AIP, HDAC2, COX4I1, SYNDIG1L, PFKP, MTIF2, YWHAB, LRRC40, MAOA, FXYD7, STAM2, LRRTM3, CDYL, TMEM183BP, PABPC3, SFT2D1,
AGK, RIMS2, OSGIN2, ZRANB1, MFSD11, NFE2L3, SETSIP, BUB3, MTMR11, NEXMIF, HSD17B11, GAP43, SERINC1, BMP5, SVOP, RPL14, EBF1, ZNF655, CBX8, TNFSF9, FLOT2, GSPT2, TUBGCP5, UBE2H, PAIP1,
ZNF318, JARID2, DCAF12L1, TET2, SLITRK2, SLC25A16, GNG7, PSPC1, PPP1R26, CHD7, ALDOA, CDC14C, PARP8, CDH7, RPL7, SLC2A9, GNG12, ZNF280D, HM13, ZMYND11, CAMSAP2, HPRT1, PLPPR1, SLIT3, ASH2L,
MYO1F, ARHGEF10L, CITED2, TRAPPC6B, NECAB1, ZNF607, RBM7, ANKRD37, CUL5, PANK3, WASF1, PAPSS1, TMSB4X, SH3BGR, NHLH2, RABGAP1L, NDFIP1, MED4, SYNPR, C1QB, CDKL1, ATP6V1C1, CTSV, AKAP17A, MKRN1,
RASA4, ADRA2C, NUCKS1, ATP6V1G1, MORF4L1, RAB28, FGF5, SCAPER, PSMD14, RIT2, MRPS9, POC1B-GALNT4, CCDC149, RAD21, MRI1, CARMIL1, AFAP1, SDC2, FAM110B, DUSP4, MMP16, C1QA, RNF39, INKA2, ARPC5,
BEX4, ISOC1, CSRNP1, INPP4B, MINAR1, TUSC3, POLR1D, H3-5, ANKRD61, PEX5, SAMSN1, DYNC1I1, EIF4A3, UST, PNPLA8, CALB2, LCORL, EXOC6, ZNF292, ZEB1, RPS3, STARD7, UBA3, PLRG1, URB1,
EIF1, PIAS2, DUSP6, PROX1, FKBP14, TMTC3, CDYL2, CCT2, SCAMP1, LAD1, SRSF12, ARL15, ZFP37, CBLB, EXOC5, ASB1, LRPAP1, FBXO21, ARHGAP44, BIRC8, DSC2, LRIG2, SUPT16H, CEP135, CISD2,
P4HA3, TLR7, MAP3K5, SERPING1, ADAMTS18, CDH8
